# MCHR2 knockdown 96h HA1E

Organism: Homo sapiens
Source: Enrichr library L1000 Kinase and GPCR Perturbations
Set type: genes differentially expressed after knockdown, knockout, mutation or overexpression of the named gene
Resource: https://clue.io/

Up-regulated or higher (300):
ABO, ACRV1, ADAM20, ADAMTSL2, ADAP1, ADCY1, ADGRE1, ADSS2, AIRE, ANGPT4, ANKRD26, ANKRD7, AP3B1, AP3S2, APBB3, APTX, ARF3, ARMC8, ASTE1, ATP10B, AXIN1, BEST1, BICRAL, C11orf68, C14orf93,
CACNA2D3, CAMK1G, CAPN7, CCDC177, CCDC181, CCL22, CCNF, CCPG1, CCT8L2, CCZ1, CD22, CD4, CDC25A, CDC42EP2, CDH8, CDK20, CDYL, CELA2A, CENPO, CEP152, CES1, CETN1, CHRNA1, CINP, CLDN11,
CNTN2, COQ8A, COX10, CPSF4, CRAT, CXCL6, CYP4F2, CYRIA, CYTH4, DAB1, DBP, DDAH1, DDIT4, DDX4, DENND4B, DGCR6L, DHDDS, DHX35, DLGAP2, DNAJB12, DPF2, DRAP1, DUS4L, DYRK2, E2F3,
EIF2AK3, EIF3F, EIF3H, EIF3K, EMX1, EPPK1, ERBB3, ERCC8, FAM86C1P, FARS2, FEZ2, FOLH1, FOLH1B, FOXJ3, FRAS1, FRMD1, GABRP, GAD2, GDPD2, GFPT2, GNRH2, GOLGA6A, GPR132, GPR137, GPSM3,
GRIN2C, GRM6, GSK3A, GTF2I, HDAC7, HILPDA, HIVEP2, HLA-DPA1, HROB, HS3ST1, HSD3B2, HSPA1L, IAPP, IFT122, IGHG1, IL22, IL2RB, INHA, INPP4A, INSR, IRX5, ISG20L2, ITCH, ITGA2, KCNJ9,
KCNN2, KIF15, KIN, KLF3, KLHL18, KLHL26, KLHL9, KNOP1, KRT37, LAP3, LINC00342, LMX1B, LOC100507009, LRRC32, LTC4S, LYRM4, MAK16, MAPK10, MAPK11, MAPK7, MAPRE1, MATN1, MAU2, MCRS1, MDM2,
MED27, MOK, MS4A5, MT4, MUC5AC, MYO1F, MYO7A, NAV3, NCDN, NCKIPSD, NENF, NEURL1, NFKB2, NFKBIB, NHP2, NINJ2, NIPSNAP2, NLGN4Y, NLK, NLRP3, NR2F6, NUP93, NYX, ODAD2, OR12D3,
OR1F2P, OR7A10, OR7A17, OR7C1, OSBPL1A, OSBPL7, OTUD4, P2RY13, P4HB, PAK1, PBRM1, PCDHB13, PCNP, PDCD11, PDE7B, PDP1, PFKFB1, PGS1, PHLDA2, PIGK, PIK3CD, POU3F1, PPA2, PPAN, PPM1A,
PPP1R13L, PRDM10, PRDM5, PRKCE, PRKCH, PRLR, PRPF18, PRPS1L1, PRRC2A, PRY, PTGER3, PTPN6, PYCR1, RGS12, RGS7, RHEB, RINT1, RNF24, RPIA, RPL19, RPL28, RPL34, RPL7, RPP40, RPRD1A,
RPS27A, RWDD3, SAMHD1, SARS2, SATB1, SAXO6, SCN5A, SELL, SFTPA2, SHPK, SLC12A4, SLC12A5, SLC18A3, SLC24A1, SLC34A1, SLC39A9, SLC68A1, SLC6A5, SLC7A2, SLC8B1, SLCO1A2, SNIP1, SNTB2, SPATA2, SPIDR,
SRPX2, STAP2, STIL, STK10, STXBP5L, SYN2, SYNJ2, SYT12, TAS2R16, TASL, TBC1D9B, TBPL1, TF, TFDP1, TFEB, TFPT, TGFB3, TGM5, TIMM10, TK2, TMEM14B, TMEM63A, TMEM8B, TNFRSF4, TOMM70,
TPT1, TRIB2, TUBA1B, TUBA1C, TUBB7P, UBQLN4, UCP1, URI1, USP3, UTP14C, UTP25, UXT, VPS50, VPS72, WSB2, WTAP, YWHAB, ZBTB6, ZFP30, ZNF197, ZNF507, ZSCAN12, ZSCAN32, ZSCAN9, ZXDB

Down-regulated or lower (300):
RPL23A, MTMR12, YTHDC2, RPL13P5, MIR622, OR3A2, VEZT, KDM5B, SBF1, PRPF39, UBE4B, OCLM, RBMS2, SGCA, MAGEB3, JMJD1C, PBX2, ANKZF1, FKRP, METAP1, NDUFB4, PPT2, ZMAT5, DLX6, TTTY14,
MIA2, PRKY, WNT1, ADGRV1, ESR1, N4BP2L1, SLC52A2, SOX18, HTR5A, GDNF, SUPT6H, SMG6, SEPHS1, PARD3, CYP2U1, PKD1L1-AS1, UBR7, JADE1, SCUBE3, RAVER2, CCNB1, KIDINS220, N4BP2L2-IT2, RPS10, COG4,
GLUD2, APBA1, REM1, GP6, RXFP3, STXBP2, METTL25B, EHHADH, ADRA1A, PDLIM7, REEP2, KCTD15, PFDN1, SDHAP1, IGHV5-78, CABP1, PROCR, KRTAP4-7, ACADVL, TUBD1, H2AC17, TLCD3A, ASAP3, GSTT2, ALPG,
MCM5, POFUT2, B3GAT3, SLC49A3, ASCC1, SCGB2A1, UBIAD1, NFX1, ATP6AP1, LNPEP, ADCYAP1R1, PCBP4, ZNF324B, CNTNAP2, RAF1, ERBB2, MST1L, C2orf68, RAMP2, P2RY10, CMA1, GCLM, FGFR2, NAALADL1, HRC,
SLCO1B1, GJA5, ZPR1P1, ITGB1, CFL1, LRCH3, MSN, PRDM8, C3orf36, PAGR1, THAP11, USP53, UNC93A, SEC22A, SOX15, KCNC2, CAPG, CDCA4, SOX30, FAM216A, CNTNAP3B, MRM2, MMP19, ACOT7, PRKAA2,
TNR, RBBP9, RAPGEF2, CASZ1, ALDH4A1, PPP1R3A, SRF, CREBBP, PADI3, NAT9, APLP2, GGA3, VPS13B, FAM50A, DNAJA3, FGB, CDC34, GK, N4BP3, NSUN6, DAP, EIF2B4, MRPS22, SLC5A4, RFC2,
GABRG3, TRPV2, COPG2IT1, CYP2A7P1, SPRR2C, DHTKD1, YPEL5, CYP3A4, HOXD9, ENC1, ST20, MORC1, RHOT2, EFNB1, LSR, LY6G6D, RIF1, NUP85, BOK, ULBP2, EMCN, GRIN2D, RPL41, ETV2, TRAV8-3,
MRPS31, KIAA0040, SLC33A1, HIF3A, TRAPPC3, EIF4G2, OR2F1, SNRNP70, CTNS, TRDN, UGDH, DMXL1, LMBR1L, USP19, APC2, CIC, PDE1C, SQSTM1, ANXA2P3, HEXA-AS1, MTMR1, NXN, TLK1, GPR157, SGCB,
LOC100508797, DGKZ, GP5, ARL4D, CDH19, RNF123, PPM1F, LAMA3, MMP17, BARX2, NEU2, ARAP3, NDUFAB1, EZR, MAP3K6, OR12D2, LAMC2, HSBP1, SCAF4, SLIT3, UTY, CFAP410, OR7E24, PPP5C, PRKD2,
PRO2964, EPOR, RPS4Y1, FOXO1, FIS1, PRKACG, AQP3, SCLY, OGDH, DIS3, JPH2, DHODH, JADE3, COX17, FILIP1L, FBXO46, TAGLN2, ADSL, DNAJC8, TULP1, MDFI, UBR2, HSPBP1, POU3F4, SUMO1,
PFN1, QRICH1, PDLIM1, ILKAP, MOGAT2, RDH8, KIR3DL3, ITGA5, OSBPL2, EEF1A1, IL10, CCL16, CD320, MRPL23, CALD1, PITX2, BRD7P3, FGF6, ADCK2, AHCTF1, NUDC, TCF12, OSM, CD81, TP53AIP1,
PCDHB11, ISOC1, MNAT1, KIR3DX1, TNNI3K, ATP2A3, TFDP2, PRDM13, ZNF143, FKBP8, ADCY10, NRG2, LBR, NTN3, AMACR, ERGIC3, BCL7A, SLC1A4, AKAP5, KATNB1, NOL9, CERS2, TSHR, PIN1P1, FLJ13224
